Organism: Mus musculus
Source: Enrichr library RummaGEO DrugPerturbations 2025
Set type: genes differentially expressed after treatment with a drug or compound
Resource: https://rummageo.com/

Up-regulated or higher (134):
Cby1, Fbh1, Ddx59, Tspyl5, Kctd7, Trim46, Purg, Rapgef3, Nnt, Pif1, Fgd1, Zfp629, B4galt4, Nacc2, Keap1, Ift56, Col4a1, Meox1, Pik3r3, Mab21l2, Ebpl, Tecpr2, Cenpa, B4galt3, Selenoo,
Irgq, Mest, Col6a6, Ctnna2, Chmp2b, Thap3, Birc2, Capn11, Pik3c2b, Wnt5a, Map1a, Zmym3, Ift70b, Adamts4, Zkscan7, Maf1, Klhl8, Nrk, Unkl, S100pbp, Zfp93, Fam131a, Lin37, Cdkn1b, Lhx8,
Tmco6, Cdkn3, Rdm1, Uevld, Ldhb, Chst15, Nmbr, Fam117b, Tmem276, Mtmr11, Rgma, Kifbp, Fabp3, Klhl25, Thap2, Msx1, Tmem126b, Zfp260, Mgat3, Dguok, Tnfaip8l1, Pigc, Sostdc1, Spon2, Il17rd,
Scrn1, Pax3, Btrc, Apbb1, Mvd, Arhgef39, Tcta, Bahd1, Lhx6, Steap3, Cfap418, Mkx, Ccdc85c, Scara3, Zfp217, Prdm15, Magee1, Zfp467, Efemp1, Dlk1, Gria1, Arfgap3, Pax7, Fbxo9, Fam171b,
Zbtb7b, Camsap2, Foxo4, Pou3f3, Zfp775, Bmal1, Ttc3, Aspm, Zfp661, Pigg, Tmem186, Prtg, Zfp553, Klk11, Wdfy1, Myh10, Sapcd2, Ift81, Pnrc2, Ogt, Iqcc, Zswim3, Grid2, Zfp512, ZNF605,
Plag1, Hspa1a, Zscan20, Camkk1, Wdsub1, Ndufa11, Impact, Slc38a7, Zfp583

Down-regulated or lower (96):
Abcc4 Abl2 Aff1 Angptl7 Arap2 Arid5a As3mt Aste1 Bdh2 Bmp5 Btg2 Ccbe1 Ccnl1 Cd80 Cfb Chic2 Chsy3 Ciart Col9a1 Coq10b Creb5 Crocc2 Csn2 Csrnp1 Dyrk4
Elf3 Elk4 Enpp2 Fastkd3 Foxp1 Gbx2 Gdf15 Gdf6 Gpc1 Gpx2 Id1 Ino80 Insig1 Itih2 Junb Kcnab2 Kcnj11 Kdm6a Klhl21 Lct Mapkapk2 Mapkapk3 Mdm2 Mroh2a Muc16
Ndrg1 Nr1d2 Nr4a1 Nt5e Oga Pabpc1l Pafah1b2 Parp3 Pde4b Pgbd5 Pidd1 Pkd1l1 Plk2 Polr3d Ppp1r10 Ppp1r15a Prkcg Prtn3 Rab44 Robo1 Rpl29 Rxrg Sack1f Secisbp2 Sik1
Sirt1 Slc30a1 Slc7a11 Sprtn Sptb Stambpl1 Stmn4 Taf7 Tbx22 Tgm5 Tiparp Tmem154 Tmem254 Tmprss7 Tnfaip3 Tnfrsf21 Tnfsf11 Ube2r2 Vdr Vegfa Zbtb2

Gene list: GSE67266 2 V 4 ETOPOSIDE MOUSE
Study: GSE67266
